Organism: Homo sapiens
Source: Harmonizome dataset Tahoe Therapeutics Tahoe 100M Perturbation Atlas
Set type: drug perturbation
Association: gene-drug perturbation associations by differential expression of gene following drug perturbation
Measurement: gene expression by RNA-seq

Increased expression (100):
- RPS16 (ribosomal protein S16)
- ERRFI1 (ERBB receptor feedback inhibitor 1)
- VCL (vinculin)
- MT2A (metallothionein 2A)
- SAMD4B (sterile alpha motif domain containing 4B)
- TM4SF1 (transmembrane 4 L six family member 1)
- PLEKHG2 (pleckstrin homology and RhoGEF domain containing G2)
- AP2B1 (adaptor related protein complex 2 subunit beta 1)
- GAPDH (glyceraldehyde-3-phosphate dehydrogenase)
- RPS2 (ribosomal protein S2)
- SMYD3 (SET and MYND domain containing 3)
- RPL4 (ribosomal protein L4)
- MKI67 (marker of proliferation Ki-67)
- TOP2A (DNA topoisomerase II alpha)
- ANLN (anillin, actin binding protein)
- RPS3 (ribosomal protein S3)
- NPM1 (nucleophosmin 1)
- SEMA4B (semaphorin 4B)
- ASPH (aspartate beta-hydroxylase)
- CARD18 (caspase recruitment domain family member 18)
- PRRC2C (proline rich coiled-coil 2C)
- NFE2L2 (NFE2 like bZIP transcription factor 2)
- ARL6IP1 (ARL6 interacting reticulophagy regulator 1)
- TXNRD1 (thioredoxin reductase 1)
- VMP1 (vacuole membrane protein 1)
- NAP1L1 (nucleosome assembly protein 1 like 1)
- EEF1A1 (eukaryotic translation elongation factor 1 alpha 1)
- SLC38A2 (solute carrier family 38 member 2)
- CALM2 (calmodulin 2)
- FTH1 (ferritin heavy chain 1)
- WWTR1 (WW domain containing transcription regulator 1)
- FHL2 (four and a half LIM domains 2)
- PGAM4 (phosphoglycerate mutase family member 4)
- BIRC2 (baculoviral IAP repeat containing 2)
- MED29 (mediator complex subunit 29)
- SMAD3 (SMAD family member 3)
- RPS6 (ribosomal protein S6)
- ARHGAP29 (Rho GTPase activating protein 29)
- FANCI (FA complementation group I)
- RPL12 (ribosomal protein L12)
- IMMP2L (inner mitochondrial membrane peptidase subunit 2)
- ETS1 (ETS proto-oncogene 1, transcription factor)
- ZC3H12B (zinc finger CCCH-type containing 12B)
- NCEH1 (neutral cholesterol ester hydrolase 1)
- YBX3 (Y-box binding protein 3)
- PABPC1 (poly(A) binding protein cytoplasmic 1)
- TIMM50 (translocase of inner mitochondrial membrane 50)
- NFE2L1 (NFE2 like bZIP transcription factor 1)
- EFNA5 (ephrin A5)
- TUBA1B (tubulin alpha 1b)
- PNISR (PNN interacting serine and arginine rich protein)
- PRP4K (pre-mRNA processing factor kinase PRP4K)
- GPRC5A (G protein-coupled receptor class C group 5 member A)
- RACK1 (receptor for activated C kinase 1)
- HADHA (hydroxyacyl-CoA dehydrogenase trifunctional multienzyme complex subunit alpha)
- TBC1D8 (TBC1 domain family member 8)
- POLR2L (RNA polymerase II, I and III subunit L)
- KLF6 (KLF transcription factor 6)
- NUCKS1 (nuclear casein kinase and cyclin dependent kinase substrate 1)
- HNRNPH1 (heterogeneous nuclear ribonucleoprotein H1)
- ARID1A (AT-rich interaction domain 1A)
- TLN1 (talin 1)
- ACTN4 (actinin alpha 4)
- RPS12 (ribosomal protein S12)
- TIAL1 (TIA1 cytotoxic granule associated RNA binding protein like 1)
- DSCAM (DS cell adhesion molecule)
- ATAD2 (ATPase family AAA domain containing 2)
- HSPA8 (heat shock protein family A (Hsp70) member 8)
- AXL (AXL receptor tyrosine kinase)
- POLR2A (RNA polymerase II subunit A)
- SPATS2L (spermatogenesis associated serine rich 2 like)
- SPIDR (scaffold protein involved in DNA repair)
- WNK1 (WNK lysine deficient protein kinase 1)
- B2M (beta-2-microglobulin)
- RPL32 (ribosomal protein L32)
- CENPF (centromere protein F)
- ANXA2 (annexin A2)
- DDAH1 (dimethylarginine dimethylaminohydrolase 1)
- HELLS (helicase, lymphoid specific)
- OGA (O-GlcNAcase)
- NFIA (nuclear factor I A)
- PRIM2 (DNA primase subunit 2)
- SATB2 (SATB homeobox 2)
- NAMPT (nicotinamide phosphoribosyltransferase)
- PHLDA1 (pleckstrin homology like domain family A member 1)
- YBX1 (Y-box binding protein 1)
- RPS19 (ribosomal protein S19)
- FBXO32 (F-box protein 32)
- CCNL1 (cyclin L1)
- EIF4H (eukaryotic translation initiation factor 4H)
- RPLP2 (ribosomal protein lateral stalk subunit P2)
- IPO7 (importin 7)
- TPX2 (TPX2 microtubule nucleation factor)
- ZFAND6 (zinc finger AN1-type containing 6)
- HMGB2 (high mobility group box 2)
- EIF2AK1 (eukaryotic translation initiation factor 2 alpha kinase 1)
- PDE3B (phosphodiesterase 3B)
- ARHGEF12 (Rho guanine nucleotide exchange factor 12)
- NFAT5 (nuclear factor of activated T cells 5)
- SRRM1 (serine and arginine repetitive matrix 1)

Decreased expression (100):
AKAP12 HSP90B1 SERPINE1 VIM HSPA5 KCNMA1 ERO1A TRIO FBL PTMA UACA P4HB PDIA3 RPL35A ZCCHC7 AHNAK CANX BIRC3 EEPD1 FNDC3B TANC2 KPNB1 MYOF IGF2BP2 LDHA
PSMC4 FMNL2 MAP1B HSP90AB1 TNS3 THSD4 PTPN14 ADM HMGA1 BIRC6 PKM PTK2 MACF1 CTBP2 IBTK NAV2 HSPG2 P4HA1 FTL CTSD HSPA9 VEGFA ASAP2 DIAPH2 EGFR
GFPT1 PPARG SEPTIN7 PDIA6 COPA HSPD1 HM13 PGK1 SBF2 AFAP1 MTHFD1L SPDYA UPP1 TBL1XR1 FBXO17 HNRNPU USP34 CD109 RAB7A TPM1 IARS1 LRRFIP1 SPAG9 GOLGA4 GNB1
SUPT3H KDM2A S100A6 POTEF IGF2BP3 ARHGAP32 ATG7 GOLGB1 HIVEP3 UBAP2 TAX1BP1 SPINT2 GARS1 CARS1 MSN NPAS2 PLOD2 AKAP13 SMG1 DDIT4 DST ZMYND8 CALR HIPK2 HMGA2

Gene set: Epirubicin (hydrochloride)_PANC-1
Epirubicin (hydrochloride) perturbation in PANC-1 cell line (Tahoe Therapeutics)
